Gene set: GSE182680,GSE182683 0 V 4 DEXAMETHASONE HUMAN
Species: Homo sapiens
Database: Enrichr library RummaGEO DrugPerturbations 2025
Study: GSE182680, GSE182683
Set type: genes differentially expressed after treatment with a drug or compound
Resource: https://rummageo.com/

Up-regulated or higher (384):
ACOT11, ACVR1, ADH7, ADM2, AEN, AFG2A, AKT3, ALG14, ALMS1, AMDHD1, ANGPT2, ANGPTL1, ANK2, ANKRD33B, ANKRD36B, ANKRD44, ANXA3, AP4S1, APLF, ARAP2, ARHGAP31, ARHGAP44, ARHGAP9, ARNT2, ASB11,
ASB18, ATF3, ATF5, ATP1B2, AZIN2, BACE2, BAIAP2L1, BBC3, BCO2, BEST1, C11orf16, C15orf40, C2CD3, C2orf92, C5, CA13, CACNG8, CALN1, CAMSAP2, CARS1, CASP8, CCDC142, CCDC15, CCDC3, CCN2,
CD33, CD34, CD74, CDH24, CDKL5, CDPF1, CEACAM19, CENPP, CFAP263, CFHR3, CHAC1, CIMIP2A, CNBD2, CNKSR3, COLEC12, COXFA4L2, CPB2, CRACD, CRHR2, CSF2RA, CSKMT, CST7, CTSV, CXXC1, CYB5A,
DAPK2, DDIT3, DEPDC5, DHRS2, DIAPH2, DIMT1, DISP2, DISP3, DNAH10, DPYSL5, DRAM1, DRAXIN, DSC3, DST, DUSP28, ECHDC2, EML6, ENC1, EPS8, ERBB3, EREG, ERN1, ERO1B, EXPH5, EXTL1,
FAM221B, FASN, FAT4, FCN1, FERMT2, FGD6, FICD, FIGNL2, FOS, FREM3, FRG2B, FUT6, FZD7, GAB2, GADD45G, GARIN1A, GARS1, GASK1A, GDF15, GDF7, GNAO1, GPR161, GPT2, GPX3, GRIA1,
GRM6, GTF2IRD2B, GUCA1ANB-GUCA1A, GYG1, H1-5, H1-6, H2AC11, H2AC12, H2AC14, H2AC19, H2AC20, H2AC21, H2AC4, H2AC6, H2BC11, H2BC12, H2BC13, H2BC3, H2BC4, H2BC5, H3C13, H3C7, H4C15, HAVCR1, HERPUD1,
HIVEP1, HMBS, HYKK, IARS1, ICOSLG, ID1, ID2, IER3, IFRD1, IGFL4, ILDR1, ILDR2, INKA2, INPP4B, INSYN2B, IQCN, IRGQ, ITPR1, JDP2, JHY, KATNAL2, KCNA7, KCNB1, KCNC4, KCNG3,
KCNS2, KDM5B, KIAA1328, KIAA1549, KIF6, KLK2, LAMC3, LIPH, LMX1B, LOC102724560, LOXL2, LRP8, LRRC36, LRRC4, LRRC57, LRRN1, LSR, LYL1, MACC1, MAFB, MALL, MANSC1, MAPT, MARCHF3, MARS1,
MBD5, MCAM, MCC, MCF2L2, MED12L, MKX, MLYCD, MMRN2, MORC4, MORN1, MS4A4A, MTHFD2, MYH15, MYLIP, MYO5B, MYRF, NALCN, NAV3, NDRG2, NDUFAF6, NECTIN4, NEDD4, NFIA, NIBAN3, NOD2,
NRIP1, NSG1, NT5E, NXPH4, OGG1, OR10A2, OR10K1, OR3A3, OR4F3, OR7G2, ORC6, P2RY13, PAPPA, PCDH10, PCDHB16, PCDHGA5, PCNX2, PDLIM3, PGBD4, PHLDA1, PHLDA3, PKD1L2, PLA2G2C, PLCG2, PLEKHA1,
PLEKHA5, PLEKHD1, PLK3, PMFBP1, POU5F1, POU6F1, PPP1R15A, PPP1R27, PRDM16, PROX1, PTCH2, PTGES3L, PTGIS, PTGR1, PTK2, PTPRD, PTPRU, QRICH2, RASGRP3, RBM15, RBMS3, RDH10, REPS2, REV3L, RGMA,
RGS2, RHCG, RORB, RPS27L, RPS6KL1, RSPH9, RTTN, RUSC2, S1PR3, SAMD15, SASH1, SCN11A, SCN8A, SERPINE1, SESN2, SEZ6, SGK1, SGPP2, SHROOM4, SIGLEC6, SIPA1L2, SLC16A2, SLC16A6, SLC28A2, SLC34A2,
SLC36A2, SLC38A4, SLC38A6, SLC3A2, SLC4A5, SLC4A8, SLC52A1, SLC6A9, SLC7A11, SOCS3, SPATS2L, SPECC1, SPHK1, SPIRE1, SPSB2, ST3GAL2, STARD9, STON2, STOX1, STPG3, STS, STXBP4, STXBP5, SYNE2, TAF1L,
TAFA2, TANC2, TAS2R13, TAS2R9, TCF23, TET2, TEX2, TEX38, TEX54, TF, TIRAP, TLCD2, TLX2, TM6SF1, TMEM106A, TMEM132A, TMEM154, TMT1A, TNFRSF10B, TNFSF4, TNFSF9, TNRC6B, TNS2, TPH2, TRAF3IP2,
TRIB3, TRIM17, TRIM22, TRIM7, TRPS1, TRUB2, TTR, TULP4, UPK1B, USP35, VCAN, VEGFC, VENTX, VSIG4, VSNL1, WTIP, WWOX, XRRA1, YPEL4, ZBTB20, ZC3H10, ZDHHC14, ZFHX2, ZFHX3, ZNF35,
ZNF557, ZNF620, ZNF626, ZNF660, ZNF70, ZNF703, ZNF704, ZNF79, ZNF90
